Organism: Homo sapiens
Source: Enrichr library HDSigDB Human 2021
Set type: gene signatures collected for Huntington's disease research
Resource: https://www.hdinhd.org/

Genes (1081):
A4GALT, ABCC4, ACVRL1, ADAM28, ADAM33, ADAMTS2, ADGRD1, ADGRG2, ADGRG3, ADGRL4, ADI1, ADM, AEN, AFAP1L1, AFF1, AGFG2, AGTR1, AHNAK, AHSA1, AKNA, AKR1C1, AKR1C2, AKR1C3, AKR1C4, ALDH2,
ALDOB, ALKBH1, ALOX15B, ALOX5AP, ANAPC16, ANG, ANGPT2, ANKRD22, ANKRD37, ANO2, ANPEP, ANXA2, ANXA2P2, ANXA2R, ANXA3, ANXA5, APOBEC3B, APOBEC3D, APOBEC3F, APOBEC3G, APOBEC3H, APOD, APOL1, APOL2, ARFGAP3,
ARHGAP15, ARHGAP42, ARHGDIB, ARHGEF19, ARID5A, ARL6IP6, ARPC1B, ATF1, ATF4, ATOH8, ATP11C, ATP6V0E1, ATP8B4, AUP1, AZGP1, B2M, B4GALT4, BACH1, BAG3, BAIAP2L1, BARX1, BCAR3, BCCIP, BCL2, BCL2A1,
BCL2L11, BCL6, BDH2, BIRC3, BLOC1S5, BMF, BMP5, BMP6, BNC2, BNIP2, BRI3, BTF3, BTG1, BTG2, BTK, C1QA, C3AR1, C5AR1, C7, CALCOCO2, CAPN2, CARD6, CASP1, CASP4, CASP5,
CASP6, CASP7, CCAR1, CCDC102A, CCDC107, CCDC160, CCDC174, CCDC69, CCL2, CCL20, CCN4, CCND3, CCNG1, CCNL1, CCR2, CD163, CD300A, CD300LB, CD302, CD34, CD4, CD40, CD48, CD53, CD59,
CD63, CD68, CD7, CD86, CD99, CDA, CDC26, CDC42EP4, CDC42EP5, CDK2, CDK2AP2, CDKN1A, CDKN2A, CDKN2B, CDKN2C, CEACAM21, CEACAM3, CEACAM4, CEBPB, CEBPD, CEBPG, CEP112, CFB, CFD, CFH,
CFI, CGAS, CHEK2, CHIC2, CHORDC1, CHPT1, CHSY1, CIB1, CKLF, CKS2, CLDN5, CLDN7, CLEC12A, CLEC1A, CLEC4D, CLEC4E, CLEC7A, CLIC1, CLU, CMTM3, CMTM6, CMTM7, CNBP, CNN2, CNOT8,
COLGALT1, COPZ2, COX6B2, COXFA4L2, CPNE3, CPQ, CRABP1, CRABP2, CREM, CSF1R, CSF2RA, CSRNP1, CST7, CSTA, CSTB, CTF1, CTNNAL1, CTSC, CTSS, CWC15, CXCL1, CXCL16, CXCL2, CXCL3, CXCL5,
CXCL6, CXCR1, CXCR2, CXCR4, CYBA, CYP4B1, CYSTM1, CYYR1, DANCR, DAPP1, DBI, DCAF12, DCN, DDAH2, DDIT4, DEDD, DERA, DHRS3, DHRS4, DHRS4L1, DHRS4L2, DIO3, DMRTC1, DMRTC1B, DNAJB1,
DNAJC1, DNASE2B, DOCK6, DOK1, DRAM1, DRAM2, DSC2, DSC3, DSE, DSP, DYNLT1, EBI3, ECI2, EDN1, EEF1A1, EEF1A1P5, EEF1AKMT3, EFNA4, EFNB1, EGFLAM, EIF2B2, EIF3E, EIF4EBP1, ELF1, ELF4,
ELP4, EMCN, EMILIN2, EMP1, EMP3, EMX2, EPHA2, EPHB4, EPOR, EPS8, ESAM, EVA1B, EVC2, EVI2B, EYA2, EZR, F10, F11R, F13A1, FAM107A, FAM167B, FAM20A, FAM43A, FAM89A, FANCE,
FBL, FBLN1, FBXO17, FBXO5, FBXO8, FCER1G, FCER2, FCGR2A, FCGR2B, FCGR2C, FCGR3A, FCGR3B, FCGRT, FCHSD2, FCN1, FCN2, FERMT2, FES, FEZF1, FFAR2, FGF2, FGL2, FGR, FKBP5, FKBP7,
FLI1, FLT1, FLT3LG, FMOD, FNDC11, FNDC3B, FOLR2, FOLR3, FOSL2, FOXA1, FOXC1, FOXD1, FOXD4, FOXD4L1, FOXD4L3, FOXD4L4, FOXD4L5, FOXD4L6, FOXF1, FOXF2, FOXO1, FPR1, FRAT2, FXR1, FXYD3,
FXYD5, FYB1, FYN, FZD2, FZD9, G0S2, G3BP1, GABRE, GABRR2, GADD45B, GADD45G, GAL, GALM, GAS1, GBP1, GBP2, GBP3, GDF1, GDF15, GEM, GFPT2, GIMAP4, GIMAP5, GINM1, GJA4,
GJB2, GKAP1, GLI1, GMFG, GMNN, GMPR, GNA13, GNAI3, GNG11, GNG5, GNG5B, GNRH1, GPC4, GPER1, GPR160, GPR4, GPSM3, GPX1, GRAMD2B, GRB14, GRTP1, GSDMD, GSX1, GTF2E2, GUCY2D,
GYPC, GZMM, H1-2, H2AC4, H2AC8, H2BC5, HAND1, HAND2, HCLS1, HCST, HDGF, HEBP2, HERPUD1, HES1, HES7, HHEX, HIF3A, HIGD1B, HIGD2A, HIGD2B, HILPDA, HK2, HK3, HLA-DMB, HLA-DQA1,
HLA-DQA2, HLA-DQB1, HLA-DQB2, HLA-DRA, HLA-DRB1, HLA-DRB3, HLA-DRB4, HLA-DRB5, HLX, HMGN3, HMGN5, HNRNPA2B1, HNRNPC, HNRNPCL1, HNRNPCL2, HNRNPCL4, HNRNPF, HNRNPH1, HNRNPH3, HOXB2, HOXB7, HOXC10, HP, HPR, HSBP1L1,
HSCB, HSD11B2, HSD17B7, HSPA1A, HSPA1L, HSPB1, HSPB2, HSPB8, HSPB9, HSPD1, HSPE1, HVCN1, HYAL2, ICAM1, ICAM2, ID1, ID3, IER2, IFITM1, IFITM2, IFITM3, IFITM5, IFNGR1, IFRD1, IKBIP,
IKZF1, IL10RA, IL13RA1, IL15RA, IL17RB, IL18, IL18RAP, IL1R2, IL2RG, IL33R, IL4R, IL6, ING1, INHBE, INPP5D, INTS12, IRAK3, IRF1, IRF2BP2, IRF7, IRF8, IRS2, ISYNA1, ITGA10, ITGA11,
ITGAM, ITPKB, ITPKC, ITPRIP, JCHAIN, JMJD6, JUNB, KANK2, KAT8, KCNE4, KCNJ15, KDELR3, KDF1, KLF15, KLF2, KLF4, KLF6, KLHDC7A, KLHL6, KLK1, KYNU, LACTB, LAIR1, LAIR2, LAMB2,
LAMP3, LAPTM4A, LAPTM5, LARP7, LATS2, LBX1, LCN10, LCN6, LCP1, LEF1, LHFPL2, LHX2, LILRA1, LILRA2, LILRA3, LILRA4, LILRA5, LILRA6, LILRB1, LILRB2, LILRB5, LIMS1, LIN9, LMX1B, LRIF1,
LRMDA, LRRC25, LRRC3, LRRC32, LRRN4CL, LSM10, LSM6, LSMEM1, LTA4H, LTBR, LY6G6C, LY96, LYAR, LYPD3, LYVE1, LYZ, MAD2L2, MAF, MAFF, MALT1, MANBA, MAP2K3, MAP3K8, MAPKAPK2, MARCHF3,
MARCO, MARVELD3, MCEMP1, MCL1, MDFI, MECOM, MED26, MEIG1, MEOX2, METRNL, METTL18, MEX3A, MGAM, MGAT1, MGST2, MICA, MICB, MIR100HG, MITD1, MKNK2, MLKL, MLPH, MMP19, MMP9, MNDA,
MNX1, MOB1A, MOB3C, MPIG6B, MPZL2, MRAS, MRC1, MRPS31, MRPS6, MS4A4A, MS4A4E, MS4A6A, MS4A6E, MS4A7, MSX1, MT1X, MT2A, MTHFD2, MTHFD2L, MXI1, MYBPC1, MYCT1, MYH7, MYL12A, MYL12B,
MYO1F, NAALADL1, NACA, NAGS, NANOS1, NCF1, NCF1B, NCF1C, NCF2, NCF4, NDUFB4, NECTIN2, NEDD4, NEDD9, NFATC4, NFE2, NFE2L2, NFIL3, NFKB2, NFKBIA, NFKBIZ, NID1, NINJ1, NKX2-5, NKX6-1,
NLRP6, NOS3, NOSTRIN, NPC2, NR2F1, NUB1, NUPR1, NXN, NXT1, ODAD3, OGN, OLAH, OMD, OSBPL11, OSCAR, OSR1, OST4, OTOS, OTP, OTUD1, OTULIN, P3H2, P4HA1, P4HA2, PACSIN2,
PAQR5, PARD3, PARVG, PAX1, PAX9, PCBD1, PCBP1, PCDH18, PCDHB7, PCGF1, PCNA, PCOLCE, PDGFRL, PDLIM4, PEAR1, PECAM1, PER1, PERP, PF4, PF4V1, PGM2, PHF21B, PHLDA1, PHLDB3, PHYHD1,
PIGA, PIK3R5, PIM1, PITX1, PKD1L1, PLA1A, PLA2G2A, PLAC8, PLAUR, PLBD1, PLEKHF2, PLIN2, PLOD1, PLOD2, PLPP1, PLSCR1, PLXDC2, PMF1, PMF1-BGLAP, PNP, PNRC1, PNRC2, PODXL, POGLUT2, POLR1H,
POLR2H, PON2, POU4F1, POU4F2, PPBP, PPIC, PPIL4, PPM1N, PPP1CC, PPP1R18, PPP1R3B, PPP4R3A, PRCP, PRDX1, PRELID3B, PRG4, PRICKLE3, PRKD3, PRKX, PRKY, PROK2, PROS1, PROSER2, PRRG4, PRSS23,
PRSS42P, PRX, PSTPIP2, PTBP1, PTGER2, PTGES, PTH1R, PTPN6, PTPRC, PTTG1IP, PUS3, PXDC1, PXMP2, PYCARD, PYGL, PYHIN1, RAB13, RAB20, RAB24, RAB27A, RAB29, RAB32, RAB3IL1, RAB9A, RACK1,
RAI2, RAMP1, RANBP3L, RAP1A, RARRES2, RASD1, RASGRP4, RASSF1, RASSF8, RBM17, RBM38, RBM47, RBM48, RBMS2, RBMS3, RCC1, RCN3, RELA, REP15, RETN, RFLNB, RFX2, RFX4, RGS1, RGS18,
RGS2, RHBDF2, RHOC, RHOQ, RILPL2, RIPK2, RIPOR3, RIT1, RNASE6, RNASEH2C, RNASET2, RNF114, RNF144B, RNF149, RNF217, RNF7, RPF1, RPL11, RPL12, RPL13A, RPL14, RPL17, RPL19, RPL21, RPL22,
RPL22L1, RPL23, RPL26, RPL26L1, RPL27, RPL27A, RPL30, RPL34, RPL35A, RPL36, RPL39, RPL4, RPL5, RPL6, RPLP1, RPN2, RPS11, RPS13, RPS15A, RPS16, RPS17, RPS18, RPS23, RPS24, RPS25,
RPS27, RPS27L, RPS3, RPS3A, RPS4X, RPS6, RPS7, RPS8, RREB1, RSAD1, RUFY1, RUNX1, RUNX2, RUNX3, S100A10, S100A11, S100A4, S100A6, S100A7, S100A7A, S100A7P3, S100A8, S100A9, SACK1G, SAFB2,
SAMHD1, SAMSN1, SAP30, SARNP, SASH3, SAT1, SBNO2, SDC2, SELENOK, SEMA3F, SERP1, SERPINA1, SERPINA5, SERPINB1, SERPINB6, SERPIND1, SERPING1, SERPINH1, SERTAD1, SERTAD3, SESN1, SESN2, SH2D4A, SH3TC1, SHOX2,
SIAH1, SIPA1, SIX1, SIX2, SIX4, SLA, SLC11A1, SLC13A4, SLC15A3, SLC16A12, SLC16A3, SLC22A2, SLC22A8, SLC25A30, SLC26A7, SLC2A1, SLC2A4, SLC2A5, SLC38A2, SLC39A12, SLC3A2, SLC43A1, SLC43A3, SLC4A11, SLC50A1,
SLC52A3, SLC5A3, SLC6A12, SLC6A13, SLC6A20, SLC7A2, SLC7A7, SLCO4A1, SLFN11, SLFN13, SLPI, SMAD4, SMAD6, SMAGP, SMARCA1, SMCO4, SMIM20, SMIM3, SMNDC1, SMOX, SMPD2, SMTN, SMTNL2, SNAP23, SNHG3,
SNRNP48, SNTG2, SNX20, SOAT1, SOCS3, SOX1, SP100, SPG21, SPINK8, SPMIP10, SPR, SPTLC3, SPTSSA, SQOR, SRARP, SRGN, SRP14, SRPX2, ST6GALNAC3, ST7, STARD10, STAT5A, STIP1, STK38, STOM,
STOX1, STX11, STXBP2, SULT1B1, SYF2, SYK, SYTL4, SZRD1, TAB2, TAF12, TAF3, TAGLN2, TAL1, TBC1D2B, TBX15, TBX3, TBX5, TBXAS1, TCEA3, TCEAL9, TCIRG1, TEAD2, TEC, TENT5A, TENT5C,
TFEC, TFPI, TGFB1, TGFBR3, TGIF1, TGIF2, THAP2, TINAGL1, TIPARP, TLE1, TLE3, TLR2, TLR5, TLR8, TM4SF1, TMC8, TMED5, TMEM100, TMEM106C, TMEM150A, TMEM176A, TMEM176B, TMEM236, TMEM238L, TMEM243,
TMEM44, TMEM45B, TMEM71, TMEM92, TMOD3, TMT1A, TMT1B, TNFAIP3, TNFRSF10A, TNFRSF10B, TNFRSF10C, TNFRSF10D, TNFRSF11B, TNFRSF12A, TNFRSF1A, TNFRSF1B, TNIP2, TOPORS, TOR4A, TPD52L1, TPT1, TPT1P8, TRAM1, TRIM38, TRIM8,
TRIP10, TRIP4, TRMT112, TSC22D3, TSEN34, TSKU, TSPO, TTC38, TUBB6, TUT7, TWIST1, TYROBP, UBALD2, UBAP1, UBTD1, UFC1, UFD1, UGDH, UIMC1, UNG, UPK1B, USF2, USP53, UXT, VAMP5,
VAMP8, VASN, VASP, VMO1, VNN1, VSIR, WBP1L, WDR45, WFDC21P, WHAMM, WNT3, WNT6, WWTR1, YAP1, YBX1, YBX3, YES1, ZBTB2, ZBTB5, ZBTB8B, ZC3H12A, ZC3HAV1, ZFP36L1, ZFP36L2, ZMYND8,
ZNF143, ZNF395, ZNF429, ZNF438, ZNF511, ZNF768

Set: HD Up-Regulated Genes In Human Prefrontal Cortex PMID29375298
Study: PMID:29375298
